# TCF12 KO MOUSE GSE27402 CREEDSID GENE 2168

Organism: Mus musculus
Source: Enrichr library TF Perturbations Followed by Expression
Set type: genes differentially expressed after knockdown, knockout, mutation or overexpression of the named gene
Resource: http://www.ncbi.nlm.nih.gov/geo/

Up-regulated or higher (315):
Abhd11, Acot7, Actb, Actg1, Ahcy, Anp32e, Aprt, Arhgdia, Arhgdib, Arl6ip4, Atad3a, Atp13a1, Atp5f1a, Atp5f1b, Atp5f1c, Atp5f1e, Atp5mc3, Atp5pf, Atp5po, Atp6v0e, Aurkaip1, Bag1, Bex3, Btaf1, Bzw2,
C1qbp, Camp, Cct7, Ccz1, Cd34, Cd44, Cdc123, Cdk4, Cdk6, Cdt1, Cfdp1, Cks1b, Cnih1, Cope, Cox4i1, Cox5b, Ctnnbl1, Ctr9, Dcaf13, Dctpp1, Ddb1, Ddx39b, Dap3, Dnmt1, Dtnbp1,
Ech1, Edc3, Edc4, Eef1a1, Eef1d, Eif3b, Eif3d, Eif3h, Eif3i, Eif3k, Eif4a1, Eif4b, Eif6, Emb, Emp3, Eprs1, Erp29, Etfa, Ezh2, Fasn, Fau, Fbl, Fdx1, Fen1, Flii,
Flnb, Flt3, Fth1, Gabarap, Gapdh, Gars1, Glod4, Cycs, Gmnn, Gnb2, Gnl3, Gpr171, Gpx1, Gpx4, Grn, Grpel1, Gstp1, Gtf2b, Gtf3a, Guk1, H2ax, H3f3a, Hadh, Hint1, Hirip3,
Hnrnpab, Hnrnpm, Hsp90aa1, Hsp90ab1, Hspa5, Hspa8, Hspd1, Hspe1, Idh3g, Ifitm1, Il18r1, Impa2, Impdh2, Irf8, Isyna1, Itga4, Lactb, Lgals1, Lipt2, Llph, Lrrc45, Lsm4, Ltf, Ly86, Magoh,
MARC2, Mcm2, Mcm3, Mcm4, Mcm6, Mcm7, Mdh2, Med11, Mif, Mn1, Mpeg1, Mpo, Mrpl16, Mrpl4, Mrps12, Mrps16, Msh6, Myl6, Naca, Naxe, Ndufa12, Ndufa6, Ndufa9, Ndufs7, Ndufv2,
Nedd4, Nelfe, Nhp2, Nme1, Nme2, Myc, Nop10, Nop56, Npm1, Nr2f6, Nrros, Nsun2, Nt5c, Nudc, Nup210, Nup37, Nup85, Odc1, Osbpl2, Oxct1, P4hb, Pabpc4, Pafah1b3, Paics, Park7,
Pcbd2, Pcbp1, Pcbp2, Pcna, Pdap1, Pdcd6, Pebp1, Pepd, Pfdn6, Pfn1, Pgls, Pgp, Phb2, Phc2, Phf5a, Phgdh, Pigq, Pkm, Pold1, Pole, Polr2b, Polr2c, Polr2l, Ppa1, Ppia,
Ppib, Ppp1ca, Ppp4c, Prdx1, Prdx2, Prpf8, Psma5, Psmb2, Psmb3, Psmb4, Psmb5, Psmc3, Psmc4, Psmd2, Ptma, Ptprcap, Lars1, Rac2, Rack1, Ran, Ranbp1, Rangrf, Rars1, Rbbp7, Rbm17,
Rbmxl1, Rcc2, Rfc5, Rnaseh2b, Rnh1, Rpa1, Rpl10, Rpl10a, Rpl11, Rpl13a, Rpl18, Rpl18a, Rpl19, Rpl3, Rpl32, Rpl34, Rpl36al, Rpl36a, Rpl38, Rpl4, Rpl41, Rpl6, Rplp0, Rplp1, Rplp2, Rpn1,
Rps15, Rps17, Rps2, Rps24, Rps27a, Rps7, Rps9, Rtca, Rxrb, S100a8, S100a9, Sap30, Sash3, Scand1, Sdc1, Sdhb, Selenbp1, Selplg, Sfxn1, Sh3bgrl3, Siva1, Slc25a12, Slc25a4, Slc25a5, Slirp,
Smyd2, Snrpb, Snrpd2, Snx3, Acat2, Sod1, Sptssa, Srm, Ssrp1, Suclg1, Swi5, Syce2, Taldo1, Tap2, Tcp1, Tecr, Timeless, Tipin, Tk1, Tkt, Tmem160, Tmem229b, Tmem41a, Tmsb4x, Lcp1,
Tpi1, Tuba1b, Ube2a, Uchl3, Uqcr11, Uqcrb, Uqcrc1, Vcp, Vdac2, Wdr74, Xist, Ybx1, Ybx3, Zkscan17

Down-regulated or lower (196):
Clk1, B2m, Ptprc, Vdac3, Rps14, Frmd6, Ythdc1, Rfx7, Larp4b, Paip2, Sirt3, Zscan26, Iqgap1, Rpl26, Hoxa9, Daxx, Ppp2r1a, Matr3, Cntd1, Il18, Cd164, Chst15, Ctu2, Sulf2, Nfkbia,
Rpl7a, Pam16, Ctss, Ss18, Saraf, Kbtbd11, Hmga2, Hhex, Sumo2, Atf1, Ubc, Abhd4, Atp5pb, Selenop, Rps25, Rag1, St8sia4, Dhx15, Sdc4, Zmiz1, Smim15, Cox7a2l, Zcchc7, Pabpn1, Tsc22d1,
Serinc3, Hnrnpa0, Rpl36, Nlrc5, Pten, Tmem230, Mat2a, Rpl27a, Rpl23, Rbbp4, Rpl23a, Rcsd1, Ppp1cc, Rpl17, Rpl28, Nisch, Eid1, Shisa5, Tpm4, Uba52, Zc3h11a, Cd52, Il17re, Ndufa13, Sdf2,
Rps28, Gimap8, Pde2a, Dntt, Ppp2ca, Rpl22l1, Rps20, Shcbp1, Calr, Atp6v1d, Rpl39, Rpsa, Coro1a, Bloc1s2, Gdi2, Pnp, Eif4a2, Actl6a, Vpreb1a, Plcg2, Luc7l3, Dgkz, Snx17, Tmsb10, Eef2k,
Tspan13, Rps13, Klrd1, Jtb, Rps4x, Bptf, Smarcd2, Msi2, Il7r, Nherf1, Rps8, Plekha2, Xbp1, Tpt1, Srsf5, Wnk1, Rps12, Bms1, Blnk, Stk10, Cdk19, Calm2, Satb1, Rpl9, Lsm3,
Basp1, Gltp, Ddx17, Crip1, Chdh, Tcf4, Atp6ap2, Actr3, Tma7, H2bc4, Stt3b, Ndufb11, Ccar1, Notch1, Celf2, Rps26, Igfbp4, Ptp4a2, Mknk2, Rpl13, Plac8, Ago1, Akirin1, Med13l, Ero1a,
CMAHP, Macroh2a1, Rbm5, Ivns1abp, Lbr, Camkk2, Arglu1, Jarid2, Rps11, Tent4b, Fhip2b, Rps21, Alox5ap, Dvl1, Elf1, Lrwd1, Fkbp3, Oaz1, Uba7, Ccm2, Srrm2, Rps23, Xrcc6, Malat1, Srsf6,
Slc25a3, Cct2, Arl3, Morf4l1, Cstf2t, Myb, Cnp, Rps29, Rnf166, Chmp4b, Luc7l2, Hp1bp3, Fbp1, Mrpl22, Thoc2, Hnrnpa2b1, Rpl35, Sec11c, Ccnl1, Adgrg3, Ttc13

Study: GSE27402
